Gene set: fluphenazine-6196
Species: Homo sapiens
Database: Harmonizome dataset CMAP Signatures of Differentially Expressed Genes for Small Molecules
Set type: small molecule perturbation
Association: gene-small molecule associations by differential expression of gene following small molecule perturbation
Measurement: gene expression by microarray

Increased expression (99):
DIAPH2, TLR6, ACSS3, GNPTAB, DCAF17, FAS, PLCH1, SLC6A2, GYPB, PHLDA3, PAFAH2, CXCL10, CR1, COL4A2, CACNA1C, MYH6, PDE4DIP, CASP5, IL16, MYO1B, MUC3A, ST7L, PIAS2, PCLO, SHMT1,
VASH1, TEF, PRKACA, SP1, BIN1, TRIM23, GNG12, ADCK2, FGF6, MR1, PKD1L1-AS1, GPR68, KLHL36, MGAT3, SMTN, GPR161, SIT1, SLC7A9, PLAC1, ATP13A2, VSNL1, TOP3A, APAF1, PRPH, PRDM2,
NDUFAF5, WAPL, KIDINS220, MRC2, GIMAP4, NUP188, ADAM5, SHB, PBXIP1, NPEPL1, CLTA, GPR107, KLHL3, RTEL1, NAALAD2, FBXW10B, PCDHGC3, ABTB2, TRIO, GHRHR, NAG18, ZIC3, TNK1, PTCRA, DVL2,
ABI2, PRKD1, ELL, CD36, MROH7, SULT4A1, CD34, COL1A1, NOL3, PCDHA5, GABARAPL3, MPP2, CD180, SLC9A3, PLEKHF1, OSBPL7, FST, SORBS3, RUNX1, GPX2, STOML1, ADCY9, GTF2A1, CDHR2

Decreased expression (98):
- ADAMDEC1 (ADAM like decysin 1)
- AGPAT3 (1-acylglycerol-3-phosphate O-acyltransferase 3)
- ANKH (ANKH inorganic pyrophosphate transport regulator)
- ARHGAP12 (Rho GTPase activating protein 12)
- BCAS3 (BCAS3 microtubule associated cell migration factor)
- BMP15 (bone morphogenetic protein 15)
- C1orf159 (chromosome 1 open reading frame 159)
- C1RL (complement C1r subcomponent like)
- CDR2L (cerebellar degeneration related protein 2 like)
- CGREF1 (cell growth regulator with EF-hand domain 1)
- CLN6 (CLN6 transmembrane ER protein)
- COX6A2 (cytochrome c oxidase subunit 6A2)
- CRELD1 (CRELD disulfide isomerase 1)
- CRY2 (cryptochrome circadian regulator 2)
- CYP2B7P (cytochrome P450 family 2 subfamily B member 7, pseudogene)
- DDN (dendrin)
- DDX31 (DEAD-box helicase 31)
- DOCK4 (dedicator of cytokinesis 4)
- DPY19L2P2 (DPY19L2 pseudogene 2)
- ECM1 (extracellular matrix protein 1)
- EFNA4 (ephrin A4)
- ERAP2 (endoplasmic reticulum aminopeptidase 2)
- FAM131A (family with sequence similarity 131 member A)
- FAM204A (family with sequence similarity 204 member A)
- FAM86C1P (family with sequence similarity 86 member C1, pseudogene)
- FBXW4P1 (F-box and WD repeat domain containing 4 pseudogene 1)
- FCHO1 (FCH and mu domain containing endocytic adaptor 1)
- FKBP9 (FKBP prolyl isomerase 9)
- FRMD1 (FERM domain containing 1)
- FSTL3 (follistatin like 3)
- GAA (alpha glucosidase)
- GABRB2 (gamma-aminobutyric acid type A receptor subunit beta2)
- GPR35 (G protein-coupled receptor 35)
- H2AC14 (H2A clustered histone 14)
- HAAO (3-hydroxyanthranilate 3,4-dioxygenase)
- HOXA1 (homeobox A1)
- IFI44L (interferon induced protein 44 like)
- IGLL3P (immunoglobulin lambda like polypeptide 3, pseudogene)
- INA (internexin neuronal intermediate filament protein alpha)
- IRAK4 (interleukin 1 receptor associated kinase 4)
- KANSL1L (KAT8 regulatory NSL complex subunit 1 like)
- KIAA0319L (KIAA0319 like)
- KLK5 (kallikrein related peptidase 5)
- LIN7A (lin-7 cell polarity scaffold A)
- LINC00597 (long independently transcribed non-coding RNA 597)
- LZTR1 (leucine zipper like post translational regulator 1)
- MAGEF1 (MAGE family member F1)
- MBNL3 (muscleblind like splicing regulator 3)
- METRN (meteorin, glial cell differentiation regulator)
- METTL2B (methyltransferase 2B, tRNA N3-cytidine)
- MINAR1 (membrane integral NOTCH2 associated receptor 1)
- MTA2 (metastasis associated 1 family member 2)
- NABP1 (nucleic acid binding protein 1)
- NCALD (neurocalcin delta)
- NSUN6 (NOP2/Sun RNA methyltransferase 6)
- OLAH (oleoyl-ACP hydrolase)
- OPA3 (outer mitochondrial membrane lipid metabolism regulator OPA3)
- OVGP1 (oviductal glycoprotein 1)
- PARP16 (poly(ADP-ribose) polymerase family member 16)
- PENK (proenkephalin)
- PFN2 (profilin 2)
- PGAP4 (post-GPI attachment to proteins GalNAc transferase 4)
- PID1 (phosphotyrosine interaction domain containing 1)
- PIK3R2 (phosphoinositide-3-kinase regulatory subunit 2)
- PLCB3 (phospholipase C beta 3)
- POLR1HASP (POLR1H antisense, pseudogene)
- PPP1R3C (protein phosphatase 1 regulatory subunit 3C)
- PRELID3A (PRELI domain containing 3A)
- PRKAR2B (protein kinase cAMP-dependent type II regulatory subunit beta)
- PRSS12 (serine protease 12)
- PTPRS (protein tyrosine phosphatase receptor type S)
- R3HCC1L (R3H domain and coiled-coil containing 1 like)
- RBM38 (RNA binding motif protein 38)
- RRP9 (ribosomal RNA processing 9, U3 small nucleolar RNA binding protein)
- RTL10 (retrotransposon Gag like 10)
- SCUBE3 (signal peptide, CUB domain and EGF like domain containing 3)
- SETD1A (SET domain containing 1A, histone lysine methyltransferase)
- SLC16A6 (solute carrier family 16 member 6)
- SLC66A1 (solute carrier family 66 member 1)
- SNX16 (sorting nexin 16)
- SPAG1 (sperm associated antigen 1)
- STBD1 (starch binding domain 1)
- STEEP1 (STING1 ER exit protein 1)
- STK25 (serine/threonine kinase 25)
- STX1A (syntaxin 1A)
- TBC1D17 (TBC1 domain family member 17)
- TET3 (tet methylcytosine dioxygenase 3)
- TGFBR3 (transforming growth factor beta receptor 3)
- TGFBRAP1 (transforming growth factor beta receptor associated protein 1)
- TMEM209 (transmembrane protein 209)
- TMEM254 (transmembrane protein 254)
- TNNT1 (troponin T1, slow skeletal type)
- TRAF1 (TNF receptor associated factor 1)
- TSPAN13 (tetraspanin 13)
- UBE2NL (ubiquitin conjugating enzyme E2 N like (gene/pseudogene))
- WDR25 (WD repeat domain 25)
- ZC3H12A (zinc finger CCCH-type containing 12A)
- ZDHHC14 (zDHHC palmitoyltransferase 14)
